Organism: Homo sapiens
Source: Enrichr library LINCS L1000 Chem Pert
Set type: genes differentially expressed after treatment with a drug or compound
Resource: https://clue.io/

Up-regulated or higher (173):
BAG4, AKAP13, CA4, APEH, EP300, DTL, TMEM258, WNT7A, RBM15B, WASHC3, PRY, FRS3, RREB1, ABCD3, CTF1, CASKIN2, DYNC2LI1, KAT7, ZSCAN5A, EDA, ABAT, ADD3, CD40, INVS, ZSWIM1,
TCF12, RARB, EPN2, ARG2, CRY2, ERLIN1, ANKRD12, ASMTL, ELAVL1, ST3GAL6, H2BC8, PPARG, CELF3, SMYD3, SORBS3, PMP22, CYLD, ASRGL1, CPA4, ERG, CDHR1, CCL25, MNAT1, EPS8, CD81,
EDA2R, HINT1, BBS9, ERGIC3, HSD17B11, DICER1, SPINK2, PRKAG2, RPA1, C11ORF48, ADH5, SLC27A3, TAFAZZIN, CEP97, HSPH1, BCL2L14, RRP8, FOXF1, ENSA, KHDRBS3, CPD, MVB12B, MELK, GTSE1, RPL18,
NPHP4, DCAF10, CDH3, AKAP9, HSP90B1, STX1A, PLXDC1, FOXRED2, ZWINT, TRIM13, FBXO9, SYNGR3, EHD3, CEP76, CHRNA9, AURKA, PTK2B, KDM4C, NR2F6, BICC1, ACTB, GRID2, RNF34, COPZ2, RGS5,
ARHGAP12, CD33, ADAM10, ITGBL1, C2CD5, SKIC2, TBC1D9, STXBP2, REEP4, HOMER2, PKP3, CYP2W1, UNC93B1, PKLR, CREB1, ADGRV1, WSB2, AMZ2, ITGB3, CDKN2D, JUN, C5, BTF3P11, CACNA1I, BCL10,
HOXB8, PLCE1, RRP1B, MAIP1, PRX, MISP, COL8A2, FKBP1A, CREM, ADCY2, CBLL1, CYP2J2, HEY1, TFAM, PMPCA, CLN3, PNLIPRP2, XK, ANP32A, DNAH9, HEMK1, CNTN1, AKT1, RFC2, CAPRIN1,
CACNG5, HDAC6, EPOR, DRD2, RPAP1, NPBWR2, ALDOB, PAX4, CLCNKB, ARID5A, SOX11, SSBP2, RPA2, DIAPH1, ABCA1, PPP1R14B, ZXDB, PLXNA1, NPEPL1, NPRL2, CLOCK, AASS, SLC25A13

Down-regulated or lower (65):
GPATCH3 CPNE3 PRUNE1 TIMM17B GMDS ANKRD36BP2 AKIRIN2-AS1 HROB ABCE1 COPB2 ANXA2 ADRA1A H2AC6 CMA1 CNOT4 HTR5A CRLF1 DLGAP1 CDK2 RAB31 CD320 STAT5B PLXND1 INF2 DDR1
CUL4B ZNF83 OXCT1 DSG2 ANO10 NOTCH1 GRK3 ARHGAP28 CHD8 CA12 CARTPT ASGR2 ZNF451 ACSBG1 PCM1 FERMT2 FRAT2 ELMO1 ASXL2 APOC4 ARSD EGFR CLN8 CD47 EED
CD8B MBNL1 CCND3 BRD3 CABP1 BCL2A1 PRL DNAJC9 BAD CLINT1 CYP2C9 COL18A1 ZNF821 BCAT1 ANKRD27

Gene list: CPC006 VCAP 6H-ski ii-40.0
